# CRCGN009_HEPG2_24H:C12

Organism: Homo sapiens
Source: Harmonizome dataset Carcinogenome Chemical Perturbation Carcinogenicity Signatures
Set type: small molecule perturbation
Association: gene-small molecule perturbation associations by differential expression of gene following small molecule perturbation
Measurement: gene expression by L1000 assay

nitrobenzene 1.29 um perturbation at 24 h in HEPG2 (Carcinogenome)

Increased expression (39):
DYNLT3 INPP4B MAP7 GPATCH8 MLLT11 CBR3 SIRT3 NUDT9 SFTPB CARMIL1 IKZF1 CDPF1 ST3GAL5 CYCS SKIC8 DIPK1A SYNE2 ICAM1 AMDHD2 PPARG HOXA10 ABCC5 HLA-DMA CLPX DDX42
E2F2 DYRK3 ZFP36 EPN2 RIC8A CHN1 VGLL4 GPER1 MEST ENOX1 COL2A1 CCNF ATP5MC3 NINJ2

Decreased expression (28):
TRIB3, PCNA, CASP7, CDC25B, PPP2R3C, DNM1L, ZNF586, ZW10, FBXL12, GOLT1B, STUB1, OXA1L, LDHD, NCK1, CSK, EIF5, CCDC86, CNDP2, PLEKHJ1, ZDHHC6, MAPK13, HSPB1, CCNB2, TSEN2, FADD,
C5, HMG20B, FIS1
